TTLL8
Homo sapiens, Harmonizome dataset CM4AI KOLF21J CRISPRi Gene Perturbation Atlas

tubulin tyrosine ligase like 8 (NCBI Entrez Gene Database, 164714)

Set type: gene perturbation
Association: gene-gene perturbation associations by differential expression of gene A following perturbation of gene B
Measurement: gene expression by RNA-seq

Increased expression (264):
ASB12, CELA1, TTR, ASB4, OCSTAMP, OR1C1, CX3CR1, IGSF22, KIF2B, TCP11, GPR101, OR1L6, TDRD9, TLX3, OPRL1, ASPA, STRA8, NRROS, TSPAN1, ADAMTSL2, BSX, PCDH8, GNAT2, HBM, TAS2R13,
MPO, STAP1, NR4A3, SGCA, FGF6, RNASE6, METTL21C, ANXA2R, MLN, SRGN, SPATA31C2, PDC, GAD1, PTGS2, MYO1G, GALR3, CPLX1, TMPRSS4, GYS2, C2orf78, HAND1, ABCA4, TDO2, DUSP8, FOLR3,
GPR85, POLR2J, ZBTB16, PXDC1, PCDHA2, PVRIG, SLC22A14, SYCP2, IL16, COX4I2, NKAPL, TMCO2, CACNA1S, ARMC12, OR2D3, GDF9, ARMS2, CIMAP2, C1QL2, RNF113B, SH3TC2, HAPLN2, ABCB11, SLC6A3, DLK1,
RXFP2, RASSF10, AZGP1, OR10A2, ADTRP, DAPP1, KHDC1L, GPR37L1, FFAR4, FOXR1, GFAP, DYNLRB2, F5, LRRTM2, IGFL2, SPAM1, MC4R, SPINK4, CABP4, SYT15, SOX14, SOX18, C4orf50, CEP295NL, TRIM42,
RGS12, SLC6A12, CREG2, DRD3, COX7B2, ISLR, PLA1A, UNCX, FBXO47, ZFP92, PTPN20, JSRP1, EMX2, LCT, SLC11A1, OTC, THTPA, NOX1, SMIM23, CGB3, H2BW1, CPHXL, KLF5, CBLIF, TH,
PPIAP39, RIPK3, GPR149, CCNA1, DRC5, ADAM18, DKK1, TTC22, TEX29, CIROZ, IGIP, LGALS12, H4C14, SPAAR, LOC124903372, B4GALNT1, CDH17, FAM246C, PRSS38, CD27, TRIM7, CIMAP1D, GALNTL5, LPO, FGF17,
CLDN14, SF1, OTOF, TMOD4, SLITRK6, AMER2, NUTM2A, NUTM2B, CROCC2, C4BPA, HTR4, RP1, ADAM21, SPEM1, PNLIPRP1, NELL1, ADRA1B, CYP3A43, LYZL1, TMPRSS15, TMPRSS13, PRRX1, CCN5, HSF4, CEACAM16,
SMIM38, TCIM, WFIKKN2, CCN3, ITGBL1, MR1, AGR2, TCEA3, TRIM29, VSIR, ALOX5AP, HTD2, G2E3, NFAM1, EXOSC4, COL6A6, CHRNA10, MAMLD1, POLR1H, ZNF530, SEMA3G, HMBS, BMAL2, SLC4A8, LIG4,
WFDC3, ELOA, USP37, WDR77, UTP25, NTAQ1, KBTBD7, KANK1, NEFL, TBX15, PSPH, CARD10, CRB1, NFIX, NPNT, RAB8A, ACP7, POTEJ, NLRP7, FABP12, PNLDC1, NOD2, TCEAL3, MSS51, ZBTB8B,
CCDC180, CCNA2, MPDU1, GPC6, IFFO1, EMSY, ALDH1A3, FOXP4, CRIPT, DORIP1, PRP4K, GRIK5, PYCR3, PDCD11, RAP2B, KCNC1, EPHA1, GLI1, SRRM1, SNX22, ZNF791, KLF8, ZSCAN32, PM20D2, GPRASP2,
TSEN34, SMAD7, DIDO1, VIPR1, HOGA1, GPR19, ALDOC, SMO, IRAK3, PUF60, CGGBP1, DRC2, ACTN4, TBPL1

Decreased expression (130):
- NR4A2 (nuclear receptor subfamily 4 group A member 2)
- FETUB (fetuin B)
- MROH5 (maestro heat like repeat family member 5 (gene/pseudogene))
- PNPLA1 (patatin like domain 1, omega-hydroxyceramide transacylase)
- SH2D6 (SH2 domain containing 6)
- AQP3 (aquaporin 3 (Gill blood group))
- RUNDC3B (RUN domain containing 3B)
- TM4SF1 (transmembrane 4 L six family member 1)
- GFRA2 (GDNF family receptor alpha 2)
- WDR93 (WD repeat domain 93)
- GBA3 (glucosylceramidase beta 3 (gene/pseudogene))
- PLGLB1 (plasminogen like B1)
- IQSEC3 (IQ motif and Sec7 domain ArfGEF 3)
- TPPP (tubulin polymerization promoting protein)
- USP6 (ubiquitin specific peptidase 6)
- PADI3 (peptidyl arginine deiminase 3)
- FOXJ1 (forkhead box J1)
- MMP3 (matrix metallopeptidase 3)
- PXT1 (peroxisomal testis enriched protein 1)
- CMPK2 (cytidine/uridine monophosphate kinase 2)
- SLC16A11 (solute carrier family 16 member 11)
- BAHCC1 (BAH domain and coiled-coil containing 1)
- CTSO (cathepsin O)
- NDRG1 (N-myc downstream regulated 1)
- PRSS21 (serine protease 21)
- LOC124906010 (uncharacterized LOC124906010)
- INPP1 (inositol polyphosphate-1-phosphatase)
- H4C11 (H4 clustered histone 11)
- SPHKAP (SPHK1 interactor, AKAP domain containing)
- MPPED1 (metallophosphoesterase domain containing 1)
- FLACC1 (flagellum associated containing coiled-coil domains 1)
- LRRC73 (leucine rich repeat containing 73)
- LRRC19 (leucine rich repeat containing 19)
- H3C13 (H3 clustered histone 13)
- NCAPG2 (non-SMC condensin II complex subunit G2)
- C1QTNF12 (C1q and TNF related 12)
- EPAS1 (endothelial PAS domain protein 1)
- UNC119B (unc-119 lipid binding chaperone B)
- PELP1 (proline, glutamate and leucine rich protein 1)
- GUCD1 (guanylyl cyclase domain containing 1)
- CD276 (CD276 molecule)
- SCN1B (sodium voltage-gated channel beta subunit 1)
- FBLN5 (fibulin 5)
- TMEM269 (transmembrane protein 269)
- C5orf22 (chromosome 5 open reading frame 22)
- SLCO5A1 (solute carrier organic anion transporter family member 5A1)
- FLAD1 (flavin adenine dinucleotide synthetase 1)
- CSGALNACT2 (chondroitin sulfate N-acetylgalactosaminyltransferase 2)
- SUGP2 (SURP and G-patch domain containing 2)
- CMTM6 (CKLF like MARVEL transmembrane domain containing 6)
- ACSS2 (acyl-CoA synthetase short chain family member 2)
- RRP12 (ribosomal RNA processing 12 homolog)
- KCNK12 (potassium two pore domain channel subfamily K member 12)
- HDGFL2 (HDGF like 2)
- FIZ1 (FLT3 interacting zinc finger 1)
- MFHAS1 (multifunctional ROCO family signaling regulator 1)
- CNOT6L (CCR4-NOT transcription complex subunit 6 like)
- SMIM12 (small integral membrane protein 12)
- RTF2 (replication termination factor 2)
- FLT3LG (fms related receptor tyrosine kinase 3 ligand)
- H4C2 (H4 clustered histone 2)
- NSG2 (neuronal vesicle trafficking associated 2)
- PAG1 (phosphoprotein membrane anchor with glycosphingolipid microdomains 1)
- CHPF (chondroitin polymerizing factor)
- SPOCK1 (SPARC (osteonectin), cwcv and kazal like domains proteoglycan 1)
- XRCC3 (X-ray repair cross complementing 3)
- PRKACB (protein kinase cAMP-activated catalytic subunit beta)
- GALM (galactose mutarotase)
- ARSJ (arylsulfatase family member J)
- COL12A1 (collagen type XII alpha 1 chain)
- FRS3 (fibroblast growth factor receptor substrate 3)
- CORIN (corin, serine peptidase)
- TENT4B (terminal nucleotidyltransferase 4B)
- BAIAP3 (BAI1 associated protein 3)
- HMX2 (H6 family homeobox 2)
- FBLN7 (fibulin 7)
- KLF12 (KLF transcription factor 12)
- OR4D1 (olfactory receptor family 4 subfamily D member 1)
- KCNJ10 (potassium inwardly rectifying channel subfamily J member 10)
- HCN2 (hyperpolarization activated cyclic nucleotide gated potassium and sodium channel 2)
- NEK6 (NIMA related kinase 6)
- GTPBP4 (GTP binding protein 4)
- TEAD4 (TEA domain transcription factor 4)
- R3HCC1 (R3H domain and coiled-coil containing 1)
- PAPPA2 (pappalysin 2)
- KIAA2013 (KIAA2013)
- SEPTIN8 (septin 8)
- UVRAG (UV radiation resistance associated)
- TAS2R30 (taste 2 receptor member 30)
- SLC26A11 (solute carrier family 26 member 11)
- CLCN5 (Cl-/H+ antiporter 5)
- GABRB2 (gamma-aminobutyric acid type A receptor subunit beta2)
- MTTP (microsomal triglyceride transfer protein)
- TSSK6 (testis specific serine kinase 6)
- ZNF598 (zinc finger protein 598, E3 ubiquitin ligase)
- DKKL1 (dickkopf like acrosomal protein 1)
- HSF2 (heat shock transcription factor 2)
- DZANK1 (double zinc ribbon and ankyrin repeat domains 1)
- TMC2 (transmembrane channel like 2)
- CDC42EP2 (CDC42 effector protein 2)
- SLITRK4 (SLIT and NTRK like family member 4)
- CNOT7 (CCR4-NOT transcription complex subunit 7)
- NAXE (NAD(P)HX epimerase)
- TMEM120A (transmembrane protein 120A)
- CDYL2 (chromodomain Y like 2)
- CALCB (calcitonin related polypeptide beta)
- DICER1 (dicer 1, ribonuclease III)
- ARL2BP (ARF like GTPase 2 binding protein)
- C10orf88 (chromosome 10 open reading frame 88)
- ZNF841 (zinc finger protein 841)
- SPDYE2 (speedy/RINGO cell cycle regulator family member E2)
- STS (steroid sulfatase)
- HS6ST1 (heparan sulfate 6-O-sulfotransferase 1)
- ALG9 (ALG9 alpha-1,2-mannosyltransferase)
- CKAP2L (cytoskeleton associated protein 2L)
- ICOSLG (inducible T cell costimulator ligand)
- UHMK1 (U2AF homology motif kinase 1)
- EXOSC10 (exosome component 10)
- MON2 (MON2 regulator of endosome-to-Golgi trafficking)
- HMG20B (high mobility group 20B)
- CNFN (cornifelin)
- NUP155 (nucleoporin 155)
- SCD5 (stearoyl-CoA desaturase 5)
- HOOK1 (hook microtubule tethering protein 1)
- GAREM2 (GRB2 associated regulator of MAPK1 subtype 2)
- HACE1 (HECT domain and ankyrin repeat containing E3 ubiquitin protein ligase 1)
- SATB2 (SATB homeobox 2)
- CDKL1 (cyclin dependent kinase like 1)
- FBXO30 (F-box protein 30)
- SLC15A2 (solute carrier family 15 member 2)
